HNF4A knockdown 96h HCC515
Homo sapiens, Enrichr library L1000 Kinase and GPCR Perturbations

Set type: genes differentially expressed after knockdown, knockout, mutation or overexpression of the named gene
Resource: https://clue.io/

Up-regulated or higher (300):
CAV3, WNT2B, PDHA2, EN2, EEF1G, MECOM, USP46, LARP4B, SPTBN5, AVPR2, DIP2C, ANKRD7, VPS13D, SCN11A, TPT1, SAFB, SARDH, CCIN, NPTX2, OR2B2, GTF2H3, CRHR2, GDF10, LOC400084, MTNR1A,
DNAJC16, NDOR1, RPLP0, PKNOX1, ZC2HC1C, ZNF224, PTPN21, OVOL1, TLL1, PDS5A, RAD51B, RAPSN, CLOCK, SLC18A2, FN3K, ZNF221, RASAL2, KCNA1, ELAC1, FMO6P, PLLP, CSN2, DLGAP1, SCRN3, RPS13,
RBMXL2, ADGRB3, ZFP30, GPR20, ZNF749, CHRNA4, SLC6A12, DNAAF8, ARHGEF12, FAM182B, RPL6, MYO3A, HDAC2, MED27, METAP2, VENTX, PDK3, PLSCR2, ATF6, CFAP74, OR10C1, FOXG1, VIPR2, AFAP1, EPB41L1,
RPS18, ORC4, UBQLN3, ZC3H14, SCNN1B, GSG1, FAM86B1, SGCB, FAM224A, RPL7, RABIF, INSL6, ACHE, ENTPD3, PITRM1, ASTE1, GRK4, PINK1, ATXN10, ACTL7B, TTLL5, MYNN, VPS53, SEC61A2, H1-1,
SLC38A7, ZNF839, CCT8L2, ZNF287, CCL25, MZF1, MEF2A, MTMR9, OCM2, RPS3A, GSTCD, RPS10, RPS4X, OSGIN2, CHRM4, GUCA1A, MLLT10, SOX30, RGS14, MAL, KRTAP1-3, EEA1, ASIC3, CSF2, BRF1,
SCN2B, KCNC4, STK38, TRAF3IP2, ANXA2P1, RPL27, CCDC82, LHCGR, TMEM74B, RALGAPB, MROH7, BRAP, LAMTOR5, RAD17, ASMTL-AS1, HES2, GRM1, TLL2, IMPACT, TAPT1, OR7A17, MKRN3, LDHAL6B, UGGT2, ENTPD7,
PPP1R2C, CCDC177, ZPR1P1, ATP4A, PHLDA3, RASA1, FICD, SIM1, ANKRD1, PAX4, TSPAN2, ELP6, ATP8B3, FGF18, ZNF440, CYLC2, ASNS, RPL41, UBE3A, GON4L, DICER1, HOXA7, OR11A1, WNT1, RPA4,
GIP, AAR2, BAIAP2L2, RPL23A, ZBTB25, PSORS1C1, EDA, GK2, SPACA1, NR2E1, DDX43, MLN, TRPC3, TOP3A, PFKL, SSX3, ZNF432, DDX4, ADAM18, NFIX, CEACAM21, KIAA1549L, WAPL, SLIT3, ZIC4,
SNTB2, LCT, PRDM11, ICOSLG, TAF1, CHRNB3, PYGO1, PBRM1, CTNS, MOS, ANGEL1, MAN1A2, NBPF10, SLC7A4, NUDT7, CPNE3, RPL19, ALX4, ONECUT2, FGD2, TADA2A, SEMA4G, RAB6A, TASOR2, ZKSCAN5,
MBD3, MCF2, EVI5, FGF16, LARGE1, AGTR2, USP11, ELOB, TLX3, SYCP1, PRPS1L1, SCARB1, KRT85, HTR4, PHF24, LOC100287590, GRM6, SAYSD1, FOXE3, IL33R, RPL9, ESRRB, NYX, CATSPERG, PI15,
PPY2P, AKAP5, RPL34, SLC16A3, LOC100093698, MAU2, SLC37A1, KIF1A, CAPN10, ACTL7A, PHF2, SUPT20H, RPGRIP1, CFAP70, MUSK, ZNF518A, TEDAR, GNAO1, PIWIL2, PAPSS2, RECQL5, KCNA6, ADTRP, TRMO, CHUK,
MRPS28, BST2, GAB1, EXOG, RPL37, MRPL3, CARMIL1, TNFSF11, LCMT2, EEF1A1, TRIP13, PDE12, ZNF510, BOLA1, CRYAB, LCOR, PTPRB, GJA5, PACC1, ANAPC13, TP73, OR10H2, OR1F2P, MYO7B, LRRC36

Down-regulated or lower (300):
WBP11, DCAKD, CCL1, DLG4, CPLX2, RDH8, SLC5A5, PRSS53, NBAS, NSD3, TBX4, RORB, SLC25A30, ATXN3, RECQL4, STMN3, TADA3, HAUS3, POU6F1, LPCAT4, HCG26, MAGOH2P, TNFRSF21, ARHGEF1, CENPO,
CNNM2, MBD5, L2HGDH, LOC100287387, NPHP1, PHLDA2, MYCT1, XRCC1, ZSCAN2, AOC4P, TBC1D29P, IGFALS, IFNA10, H3C1, CCDC57, TUBA8, CANT1, PRICKLE3, SYNGR3, ZNF79, COPS7B, TMEM212, SPDEF, GPR45, BRSK2,
FSTL4, TCOF1, PPARA, SH3BP1, ZNF225, HTR7, SMAD9, RHEB, TRADD, KALRN, SIRT4, CABYR, EFCAB6, PRKCD, GFER, TRAPPC9, TACR1, NHERF2, ZBTB39, SRRT, IQCC, IKZF4, PRKAA2, PBXIP1, RRN3P1,
MMP11, RUNX2, TRAV8-3, KNL1, GPR50, USP53, CRYGC, TUT4, RCE1, CEP250, IGH, MAPK8IP3, HABP4, PDPR, CD5L, LOC157562, SLC38A12, DNMT3L, MYH15, TRMT44, SYT5, QSER1, PHOX2A, FKBP1A, H2AC15,
CRYGB, GPR25, PHTF2, LOC399904, THEM6, ZNF76, CDC20, SLC19A4P, HMGB1, PDZD7, PCDHGA11, MINAR1, N4BP3, ADCYAP1R1, FCN2, YIF1B, FBXW4P1, TAS2R7, THPO, LBX1, TBX6, PCYT1B, TBX5, AAK1, CLDN11,
TWF1, ZFYVE9, NBN, OGG1, TCP10L3, RHOT2, ASPSCR1, ACBD4, LRIT1, LRAT, EVX1, WDR55, LMAN1L, C13ORF41, WT1-AS, IL17A, GEMIN4, HDAC3, HPCAL4, PKD2L2, VSX1, IL9, TTTY2, PTDSS2, ZNF180,
GABARAPL3, SP3P, ATXN2L, SDK2, PRR14, RAB7A, CPVL, CRX, GDNF, NECTIN1, ZBP1, SHB, GFRA3, DCHS1, CCNJL, ZNF668, EPHA5, ASMT, ZNF197, TEX13A, IL2, NDE1, LPCAT3, GRK3, PTMS,
FLJ13224, LOC100131298, S100A5, CNOT4, C3orf36, RFX3, PLEKHM1, STC2, MIP, IGLV6-57, HUWE1, SLC18A3, NDUFA9, ARMH3, TAP2, NELFA, CACNA1I, SMARCC1, TRIM62, IL22, PRKAG2, PILRA, NIN, KLK2, ICA1,
R3HDM1, FASTKD4, SMG7, PLEKHA5, GORASP2, ROM1, MAGEB4, ZNF646, MTERF1, SP100, HTR1E, PLD2, UCP3, ZNF460, TUB, DOHH, AGPAT3, IGHG1, SLC5A12, ZNF208, TLX2, GEMIN8, IL3, HYAL4, ADAM9,
CHRNE, FOXL1, INSRR, HNRNPH2, LDB1, VAC14, FGF23, CLN6, OPN1SW, SNAPC2, TRBC2, NKX6-1, HTT, GHR, SMNDC1, PPARD, WDTC1, RTF1, GABRG3, CCHCR1, DDO, ADRA2C, C1QL1, IMPG2, CEMP1,
RCC1L, H4C13, CAPN2, TRPV5, RRP8, LRP6, CSNK2A2, SLC5A7, C14orf93, NCAPH2, TNRC6B, SLC25A40, COL19A1, LOC57399, TONSL, GRTP1, DNAH2, INO80D, UNC5C, DIAPH2-AS1, PRKAR1B, ADRA1D, KRT8, PIK3R4, TAF9B,
CD300C, YIPF3, CCDC30, RNF40, TBX19, SLC12A6, SLC26A1, ZNF444, MKRN7P, PGGT1B, SLC23A2, GRK1, TMEM151B, CREBZF, CPLANE2, TRMT9B, ABCB9, XCR1, RPL23AP53, ST8SIA2, LIM2, PSG11, FAM66D, PTENP1, TMCO1
